CPC003 PC3 6H-cl 82198 hydrochloride-10.0
Homo sapiens, Enrichr library LINCS L1000 Chem Pert

Set type: genes differentially expressed after treatment with a drug or compound
Resource: https://clue.io/

Up-regulated or higher (22):
- ACTL7A (actin like 7A)
- ADAMTS8 (ADAM metallopeptidase with thrombospondin type 1 motif 8)
- ANGPT2 (angiopoietin 2)
- APEH (acylaminoacyl-peptide hydrolase)
- ARID4B (AT-rich interaction domain 4B)
- ATP6V1D (ATPase H+ transporting V1 subunit D)
- BTF3P11 (basic transcription factor 3 pseudogene 11)
- CALY (calcyon neuron specific vesicular protein)
- CASP6 (caspase 6)
- CDK10 (cyclin dependent kinase 10)
- CEP76 (centrosomal protein 76)
- CLCNKB (chloride voltage-gated channel Kb)
- DTNA (dystrobrevin alpha)
- ECEL1 (endothelin converting enzyme like 1)
- FGFR3 (fibroblast growth factor receptor 3)
- FPGS (folylpolyglutamate synthase)
- HEMK1 (HemK methyltransferase 1, mitochondrial release factors N(5)-glutamine)
- IGF1R (insulin like growth factor 1 receptor)
- INE1 (inactivation escape 1)
- PIGF (phosphatidylinositol glycan anchor biosynthesis class F)
- PPP1R26 (protein phosphatase 1 regulatory subunit 26)
- VIPAS39 (VPS33B interacting protein, apical-basolateral polarity regulator, spe-39 homolog)

Down-regulated or lower (15):
ABCG1, ACOX1, AVPR1A, CROCC, CYB5B, DRAM1, FHL3, GAPDH, H2AZ2, H3-3B, HMBS, PRB1, RETREG2, TLR5, TMEM109
